# Genes Down-Regulated In Foxp2/Olfm3-expressing Neurons Of HD Patients Vs Control PMID32681824

Organism: Homo sapiens
Source: Enrichr library HDSigDB Human 2021
Set type: gene signatures collected for Huntington's disease research
Resource: https://www.hdinhd.org/

Genes (1951):
AAK1, AASDHPPT, AATF, ABAT, ABCB9, ABCC5, ABHD12B, ABHD18, ABI2, ABL2, ABLIM2, ACADM, ACAP3, ACBD6, ACER3, ACO2, ACTB, ACTN1, ACTN2, ACTN4, ACTR3B, ACVR1C, ACYP2, ADAM12, ADAM23,
ADAR, ADARB1, ADCY3, ADCY5, ADCY9, ADD1, ADGRB1, ADGRB2, ADGRB3, ADGRL3, ADORA1, AFG1L, AGAP2, AGAP3, AGBL3, AGBL4, AGO4, AGPAT3, AGPAT5, AGRN, AHCTF1, AHCYL2, AHI1, AKAP11, AKAP13,
AKAP5, AKNA, ALCAM, ALDH3A2, ALDH5A1, ALG1, ALG13, ALG14, ALG1L2, ALG6, ALK, ALKBH8, ALMS1, AMBRA1, AMOTL1, AMY1A, AMY1B, AMY1C, AMY2A, AMY2B, ANAPC1, ANGEL2, ANK3, ANKAR, ANKDD1B,
ANKMY2, ANKRD13A, ANKRD33B, ANKRD45, ANKRD49, ANKRD7, ANKS1B, ANO3, ANTXR1, ANXA11, AP1G2, AP1M1, AP1S3, APLF, APLP1, APOE, APOOL, AQR, ARAP2, ARFGEF1, ARFIP1, ARHGAP10, ARHGAP18, ARHGAP20, ARHGAP26,
ARHGAP32, ARHGEF2, ARHGEF26, ARHGEF3, ARHGEF4, ARHGEF7, ARHGEF9, ARID4A, ARL13B, ARL14EP, ARL15, ARL6, ARMC2, ARMC8, ARPP19, ARPP21, ASAP2, ASCC3, ASIC2, ASNS, ASPHD2, ASXL2, ATAD1, ATF7IP2, ATG16L1,
ATL1, ATL2, ATM, ATP11A, ATP1A1, ATP1B1, ATP1B3, ATP2B1, ATP2B2, ATP2B4, ATP5F1B, ATP5IF1, ATP5MJ, ATP5MK, ATP6V1D, ATP6V1H, ATP8A1, ATP9A, ATPAF1, ATR, ATRNL1, ATXN1, ATXN2L, ATXN7L1, AUTS2,
AVIL, B3GALT5, B3GAT2, B3GLCT, B3GNT2, B4GALNT3, B9D1, BACH2, BAIAP2, BAIAP2L2, BBIP1, BBOF1, BBS2, BBX, BCCIP, BCKDHB, BCL11A, BCL11B, BCL2, BDH1, BDP1, BEND6, BEND7, BICC1, BIN3,
BLCAP, BLMH, BLVRA, BMP6, BMPER, BMPR1A, BNIP3L, BOD1L1, BRD10, BRI3, BRINP1, BRINP3, BRWD1, BSPRY, BTBD10, BTBD9, BTRC, BZW2, C1D, C1QTNF4, C2CD2L, C2CD5, C8orf44-SGK3, CA11, CA12,
CA5B, CABCOCO1, CABLES1, CABP1, CACHD1, CACNA1A, CACNA1B, CACNA1C, CACNA1E, CACNA1H, CACNA1I, CACNA2D1, CACNA2D2, CACNA2D3, CACNB2, CACNB3, CACNB4, CACNG5, CADM1, CADM2, CADPS, CALB1, CALCRL, CALM1, CALM3,
CALN1, CALY, CAMK1D, CAMK2A, CAMK2B, CAMK2D, CAMK2N1, CAMK4, CAMKK1, CAMKK2, CAMKMT, CAMKV, CAMSAP2, CAMTA1, CAP1, CAPRIN2, CARMIL1, CARNMT1, CASD1, CASZ1, CAT, CATSPERE, CCDC122, CCDC146, CCDC148,
CCDC150, CCDC171, CCDC18, CCDC191, CCDC196, CCDC3, CCDC30, CCDC34, CCDC57, CCDC59, CCDC6, CCDC7, CCDC78, CCDC88C, CCDC91, CCDC92, CCDC93, CCM2, CCNY, CCPG1, CD226, CD2AP, CD47, CD8A, CDC123,
CDC40, CDC50A, CDH11, CDH12, CDH18, CDH2, CDH4, CDH7, CDH8, CDH9, CDK17, CDK19, CDK5RAP3, CDK6, CDKL5, CDO1, CDON, CDR2, CDYL2, CELF1, CELF2, CELF3, CELF5, CEMIP, CENPP,
CEP126, CEP128, CEP135, CEP152, CEP162, CEP192, CEP290, CEP57, CEP57L1, CEP83, CERS5, CERS6, CFAP36, CFAP46, CFAP47, CFAP54, CFAP61, CFAP69, CFAP74, CFTR, CHCHD10, CHCHD3, CHL1, CHN1, CHST10,
CHST15, CISD1, CIT, CKB, CKMT1A, CKMT1B, CLASP1, CLDN12, CLEC2L, CLTA, CLTC, CLYBL, CMC2, CNKSR2, CNNM1, CNOT7, CNR1, CNTN5, COBL, COL11A1, COL16A1, COMMD1, COPA, COPG2, CORO2B,
COX10, COX11, COX4I1, COX7A2L, CPE, CPEB4, CPLANE1, CPLX1, CPNE4, CPNE5, CPT1C, CPVL, CRADD, CRELD1, CREM, CRHBP, CRTC1, CRTC3, CRYAB, CRYBG3, CRYM, CSGALNACT2, CSMD3, CSNK1E, CSNK1G3,
CST3, CTAGE1, CTAGE15, CTAGE4, CTAGE6, CTAGE8, CTAGE9, CTDSPL, CTIF, CTNNA3, CTPS2, CTXN1, CUL5, CWC27, CX3CL1, CYP46A1, CYP7B1, DAB2IP, DACH1, DAPK1, DAW1, DCBLD2, DCC, DCDC2C, DCLK1,
DCLK3, DCP1B, DDX1, DDX10, DDX18, DDX24, DDX5, DECR1, DENND1A, DENND1B, DENND4A, DENND4C, DENND6B, DESI2, DGKB, DGKH, DGKI, DGKZ, DGLUCY, DHX15, DHX36, DHX9, DIAPH1, DIAPH2, DIO2,
DIRAS2, DKK3, DLC1, DLG1, DLGAP2, DLGAP3, DLGAP4, DMTN, DMXL2, DNAAF11, DNAAF4, DNAH2, DNAH5, DNAH6, DNAH7, DNAH8, DNAH9, DNAI1, DNAJB14, DNAJC10, DNAJC16, DNAJC21, DNAJC24, DNAL1, DNASE1,
DNMT3A, DOC2B, DOCK1, DOCK3, DOK6, DPH6, DPP10, DPP6, DPY19L2, DPY19L2P1, DPY19L2P2, DPYD, DPYS, DPYSL5, DRC11, DRC2, DRC9, DRD1, DRD2, DRD3, DRP2, DTNB, DTWD1, DTX3, DUSP15,
DUT, DYNC1I1, DYNC2LI1, DYSF, DZANK1, DZIP3, E2F3, E2F5, EBF2, ECHDC1, ECI2, ECPAS, EDRF1, EEF1A1, EEF1A1P5, EFCAB6, EFCAB7, EFHC1, EFNB2, EFR3B, EGR1, EHMT1, EIF2AK4, EIF3E, EIF4A2,
EIF5, EIPR1, ELL2, ELMOD1, ELMOD2, ELOVL4, ELOVL7, ELP2, ELP4, EMCN, EML1, EML5, EML6, ENO1, ENO2, ENOX1, ENOX2, EPB41, EPB41L2, EPC1, EPHA10, EPHA4, EPHA6, EPHA7, EPHB1,
EPHX4, EPS8, ERC1, ERCC1, ERCC6L2, ERCC8, ERI1, ERICH3, ERP44, ESF1, ESRRG, ESYT2, ETFDH, ETFRF1, ETV6, EVI5, EVL, EXD2, EXOC4, EXOC6, EXOC6B, EXOG, EXTL2, EYA3, FAAH,
FAF1, FAHD2A, FAHD2B, FAM120A, FAM120B, FAM120C, FAM135B, FAM13A, FAM149A, FAM162A, FAM171A1, FAM171B, FAM184A, FAM184B, FAM20C, FAM222A, FAM227A, FAM78B, FANCM, FANK1, FAR1, FAR2, FARP2, FARS2, FASTKD1,
FASTKD2, FAT3, FBXL16, FBXL17, FBXL4, FBXO16, FBXO17, FBXO3, FBXO33, FBXO34, FBXW7, FBXW8, FER, FGD4, FGF14, FHIP1A, FHIT, FHL1, FHOD3, FILIP1, FKBP3, FKBP5, FKTN, FLNB, FNBP1L,
FNDC3A, FNIP2, FOCAD, FOXG1, FOXP2, FRA10AC1, FRAS1, FRK, FRMD4B, FRRS1L, FRS2, FSD1L, FSIP1, FSTL4, FSTL5, FTCD, FTL, FUT9, FYRD1, FZD3, G2E3, GABARAPL1, GABARAPL3, GABBR1, GABPA,
GABRA2, GABRA3, GABRA4, GABRA5, GABRB1, GABRB3, GABRD, GABRG1, GABRG3, GAD2, GAK, GALK2, GALNT1, GALNT11, GALNT13, GALNT18, GALNT7, GALNTL6, GART, GAS2, GATAD2B, GBE1, GCC2, GDI1, GFOD1,
GFRA1, GHR, GIGYF1, GIT2, GLB1L3, GLCE, GLG1, GLI3, GLIPR1L2, GLS, GLS2, GLT1D1, GLUD1, GLUD2, GMCL1, GMCL2, GMDS, GNAL, GNAO1, GNAQ, GNB5, GNG7, GNL1, GNPTAB, GOLGA4,
GOLT1A, GPALPP1, GPATCH2, GPATCH2L, GPATCH8, GPBP1L1, GPC5, GPCPD1, GPHN, GPM6A, GPM6B, GPR143, GPR149, GPR155, GPR158, GPR88, GPRIN3, GRAMD1B, GRAMD1C, GRAMD2A, GRB10, GRB14, GRB2, GREB1, GREM2,
GRIA3, GRID1, GRID2, GRIK5, GRIN1, GRIN2A, GRIP1, GRM4, GRM5, GRM7, GSG1L, GSTCD, GSTM3, GTF2H5, GTF3C1, GTF3C2, GUCY1A1, GUCY1A2, GUCY1B1, HACD2, HACE1, HAGHL, HCN1, HDAC3, HEATR1,
HEATR3, HEATR4, HEATR5B, HECTD2, HECW1, HELB, HEY1, HGSNAT, HIBADH, HIC2, HIVEP2, HLCS, HMGCLL1, HMGN1, HMOX2, HNRNPDL, HNRNPL, HNRNPLL, HNRNPU, HOMER1, HPCA, HRAS, HRH2, HS2ST1, HS3ST5,
HS6ST2, HSD11B2, HSP90AA1, HSP90AA4P, HSP90B1, HSP90B2P, HSPA12A, HSPA9, HSPH1, HTR4, HTT, HYDIN, ICA1L, ICAM5, IDH2, IDS, IFNGR1, IFNGR2, IFT54, IFT56, IFT57, IGSF5, IGSF9B, IKBKE, IL11RA,
IL17RE, IL1RAPL1, IL34, IL36R, ILDR2, IMMP1L, INF2, INPP4A, INPP5A, INTS10, INTS12, INTS7, INVS, IPCEF1, IQCB1, IQCH, IQCJ-SCHIP1, IQGAP1, IQSEC1, IQSEC2, IRAK1BP1, ITFG1, ITFG2, ITGA1, ITGA9,
ITGAE, ITGAV, ITGB1BP1, ITGB3BP, ITGB8, ITPKA, ITPR1, IVNS1ABP, JAG1, JAKMIP1, JAM2, JAM3, JARID2, JAZF1, JCAD, JPH1, JPH4, KALRN, KAT2B, KATNAL1, KATNBL1, KCNA1, KCNA4, KCNAB1, KCNAB2,
KCND2, KCNG3, KCNH1, KCNH3, KCNH4, KCNH8, KCNIP1, KCNIP2, KCNIP3, KCNIP4, KCNJ4, KCNK1, KCNK2, KCNN3, KCNQ5, KCNT1, KCNT2, KCTD1, KCTD16, KCTD17, KDM5B, KHDC4, KHDRBS1, KHDRBS2, KIAA0319L,
KIAA0753, KIAA0930, KIAA1217, KIAA1549, KIAA1549L, KIAA2012, KIF13A, KIF20B, KIF9, KIFC2, KIN, KIRREL1, KIZ, KL, KLF5, KLF8, KLF9, KLHDC10, KLHL2, KLHL29, KLHL3, KLHL35, KLHL4, KMT5B, KNOP1,
KREMEN1, L2HGDH, LAMP5, LARGE1, LARP1B, LARS2, LDAH, LDB3, LDHA, LEPR, LGI1, LHFPL3, LHPP, LIFR, LIN28B, LIN7A, LINS1, LMBR1, LMF1, LMLN, LMO3, LMO7, LMTK2, LMTK3, LNX1,
LONP2, LONRF1, LONRF2, LOXHD1, LPCAT4, LPGAT1, LRBA, LRCH1, LRFN5, LRGUK, LRP12, LRP1B, LRPAP1, LRRC34, LRRC49, LRRC4C, LRRC7, LRRC75A, LRRC9, LRRIQ1, LRRK2, LRRN1, LRRTM3, LRRTM4, LRTM1,
LRTM2, LSM11, LSM14A, LUZP1, LUZP2, LYAR, LYPD8, LYPLA1, LYRM4, LZTS1, LZTS3, MACROD2, MAGED1, MAGI2, MAL2, MALRD1, MAML3, MAN1A1, MAN1A2, MAN2A1, MAN2B2, MAOB, MAP2K1, MAP2K5, MAP3K1,
MAP3K13, MAP3K2, MAP9, MAPK1, MAPK4, MAPKAP1, MARK1, MARK2, MARK4, MAST3, MAT2A, MBD4, MBNL1, MBNL2, MBTPS1, MCCC2, MCF2, MCM9, MCTP1, MCTS1, MDGA2, MDH1, ME1, ME3, MECR,
MED12L, MED31, MEF2A, MEF2D, MEIS2, MERTK, METAP1, METRN, METTL14, METTL24, METTL25, METTL3, METTL9, MFAP3, MFF, MFHAS1, MFSD8, MGAT4A, MGAT5B, MGMT, MGST1, MIA2, MIA3, MICAL1, MINK1,
MIS18BP1, MITF, MKX, MLF1, MLLT3, MMD, MMD2, MME, MMP16, MMP17, MMP28, MMS22L, MN1, MNAT1, MOB3B, MOSMO, MPC1, MPHOSPH6, MPHOSPH8, MPHOSPH9, MPP7, MPPED2, MPRIP, MRAS, MRE11,
MRPL3, MRPS21, MRPS30, MRPS5, MSRA, MT-ATP6, MT-CO1, MT-CO2, MT-CO3, MT-CYB, MT-ND1, MT-ND2, MT-ND3, MT-ND4, MT3, MTA3, MTCH2, MTERF1, MTF2, MTG2, MTHFD1, MTHFS, MTMR1, MTMR12, MTPN,
MTR, MTSS1, MTUS1, MTX2, MVB12B, MXD1, MXRA7, MYO1D, MYO3A, MYO5A, MYO5C, MYO6, MYT1L, MZF1, N4BP1, N4BP2L1, NAA11, NAALADL2, NAB1, NAF1, NAGPA, NALCN, NAP1L1, NAV1, NAV2,
NBAS, NBEA, NBEAL1, NBN, NCAM1, NCAN, NCBP3, NCDN, NCOA1, NCOA7, NDEL1, NDFIP2, NDRG4, NDST3, NDUFA10, NDUFA8, NDUFAF5, NDUFB4, NDUFS3, NECAB1, NEDD4L, NEGR1, NEK10, NELFA, NELL2,
NEO1, NETO1, NEURL1, NFAT5, NFATC2, NGEF, NIN, NIPAL1, NIPAL2, NKAIN2, NKTR, NLK, NLN, NMD3, NME5, NME7, NMNAT2, NMNAT3, NNAT, NOL10, NOS1, NOVA1, NPAS2, NPEPL1, NPHP1,
NPHP4, NPL, NPTN, NPTX1, NPY1R, NRCAM, NRG1, NRGN, NRSN1, NRXN1, NSF, NSG2, NSMAF, NSMCE2, NSUN3, NT5DC1, NTNG1, NTRK3, NUP93, NUS1, OBSCN, ODR4, OFD1, OGA, OLFM3,
ONECUT2, OPCML, OPN4, OPRD1, OPRM1, OSBP2, OSBPL10, OSBPL8, OSCP1, OTOF, OTUD4, OXNAD1, OXR1, P4HTM, PABIR2, PABPC1L, PACRG, PACRGL, PAK5, PALM, PAN2, PAPSS1, PAQR3, PARD3, PARD3B,
PARD6B, PATJ, PAXBP1, PBX1, PBX3, PCDH10, PCDH17, PCDH7, PCM1, PCMTD1, PCNT, PCNX1, PCNX2, PCP4, PCP4L1, PCSK2, PCSK7, PDCD11, PDE10A, PDE1B, PDE2A, PDE4A, PDE4DIP, PDE5A, PDE7B,
PDE8B, PDIA5, PDIA6, PDLIM5, PDP1, PDS5B, PDXK, PDZD2, PDZD7, PDZD8, PEAK1, PEBP1, PELI1, PENK, PEPD, PER3, PEX14, PEX7, PFKFB3, PGP, PHACTR1, PHACTR2, PHC1, PHC2, PHC3,
PHF20L1, PHKA2, PHLPP1, PHTF2, PHYHIP, PIANP, PIBF1, PICALM, PIGC, PIGN, PIK3C3, PIK3R1, PILRB, PINX1, PITPNM2, PITRM1, PIWIL4, PJA2, PKIA, PKM, PKN2, PKP4, PLAGL1, PLCB1, PLCB2,
PLCL2, PLEC, PLEKHA1, PLEKHA2, PLEKHA5, PLEKHA6, PLK2, PLPPR4, PLXDC2, PLXNA2, PLXNA4, PMEPA1, PMM2, PNISR, PNKD, PNN, PNPLA8, POC5, POGZ, POLI, POLK, POLN, POLR1A, POLR3B, PPARGC1A,
PPARGC1B, PPFIA2, PPFIA4, PPHLN1, PPIL6, PPIP5K1, PPME1, PPP1CB, PPP1R12B, PPP1R16B, PPP1R1B, PPP1R7, PPP1R9A, PPP2R2A, PPP2R2B, PPP2R2C, PPP2R2D, PPP2R5A, PPP2R5B, PPP2R5C, PPP3CA, PPP4R4, PRAG1, PRB1, PRB2,
PRB3, PRB4, PRH1, PRH2, PRICKLE1, PRKACB, PRKAG2, PRKAR2B, PRKCH, PRKCZ, PRKD1, PRKN, PRLR, PRMT7, PRMT9, PRP4K, PRPF40A, PRR16, PRSS23, PSAP, PSD3, PSMB5, PSME4, PSTK, PTBP3,
PTCD3, PTCHD1, PTK2, PTK2B, PTPDC1, PTPN11, PTPN5, PTPRB, PTPRF, PTPRG, PTPRK, PTPRM, PTPRN2, PTPRO, PTPRQ, PTPRR, PTPRT, PTRH2, PUM3, PURA, PUS7, PUS7L, PXYLP1, QDPR, QSER1,
R3HCC1L, R3HDM1, RAB11A, RAB11FIP2, RAB11FIP3, RAB11FIP4, RAB26, RAB40A, RAB40AL, RAB40B, RAB40C, RAB5A, RABEPK, RABGAP1, RABGAP1L, RAD18, RALA, RALGDS, RALYL, RAMP1, RANBP9, RAP1GAP, RAP1GDS1, RAP2A, RAPGEF1,
RAPGEF2, RAPGEF4, RAPGEF5, RAPGEF6, RARB, RASAL2, RASGEF1A, RASGRP1, RASGRP2, RBBP6, RBFOX1, RBL2, RBM20, RBM26, RBM39, RBMS1, RC3H1, RCAN1, RCAN2, RDH10, REEP5, REL, RERG, RFC3, RFX2,
RGL1, RGL2, RGS14, RGS17, RGS2, RGS20, RGS4, RGS5, RGS7BP, RGS8, RGS9, RHEB, RHOBTB2, RIC3, RIC8B, RIMBP2, RIMKLB, RIMS2, RIN1, RIPOR1, RIPOR2, RLF, RMDN2, RMP64, RNASEH2B,
RNF112, RNF121, RNF130, RNF145, RNF150, RNF217, RNF34, RNMT, RNPC3, ROBO1, ROCK2, RORA, RPAP2, RPE, RPEL1, RPF1, RPGRIP1L, RPL31, RPS6KA2, RPS6KA5, RPS6KA6, RRP12, RRP1B, RSAD2, RSF1,
RSPH1, RSPH3, RSRP1, RTF1, RTN1, RTN4, RTTN, RUFY3, RUNDC3B, RUNX1T1, RXFP1, RXRG, RYR2, RYR3, S100PBP, S100Z, SAMD13, SAMD8, SAXO2, SCAF8, SCAI, SCARB1, SCFD1, SCFD2, SCG5,
SCHIP1, SCLT1, SCN2A, SCN2B, SCN3A, SCN3B, SCN4B, SCN8A, SCP2, SDC3, SDCCAG8, SDHC, SEC13, SEC14L1, SEC14L5, SEC22A, SECISBP2, SELENOI, SELENOW, SEMA3A, SEMA3E, SEMA5B, SEMA6D, SERGEF, SERPINI1,
SERTAD2, SESN1, SESN3, SETX, SFSWAP, SFXN1, SFXN2, SFXN5, SGCD, SGCE, SGCZ, SGIP1, SGK1, SGK3, SGPP2, SGSM2, SH3BGRL, SH3BGRL2, SH3GL2, SH3RF2, SH3YL1, SHISA7, SHLD2, SHOC2, SHROOM2,
SHROOM3, SIK3, SIPA1L1, SIRAL1, SIRT3, SIRT5, SIX3, SKAP1, SKIL, SLAIN1, SLC12A8, SLC16A10, SLC22A10, SLC22A25, SLC22A9, SLC24A3, SLC25A23, SLC25A26, SLC25A27, SLC25A29, SLC25A37, SLC25A40, SLC26A8, SLC2A13, SLC30A4,
SLC30A9, SLC35D1, SLC35D4, SLC35F1, SLC36A4, SLC37A3, SLC38A11, SLC39A10, SLC41A2, SLC4A4, SLC75A1, SLC7A6, SLC8A1, SLC8A3, SLC9A1, SLC9A2, SLC9A7, SLCO5A1, SLIT1, SLIT3, SLITRK2, SLITRK5, SLK, SLX4IP, SMAD1,
SMAD3, SMAD5, SMAP2, SMARCA1, SMARCAD1, SMARCD1, SMC6, SMG7, SMIM12, SMIM8, SMPD3, SMYD3, SNAP25, SNAP47, SNCA, SNTG1, SNX24, SNX25, SNX27, SNX29, SNX29P2, SNX32, SNX9, SOAT1, SOCS2,
SOCS5, SOCS6, SON, SORBS1, SORBS2, SORCS1, SORCS2, SORL1, SPAG16, SPAG17, SPATA2L, SPATA7, SPECC1, SPEF1, SPEF2, SPOCK3, SPON1, SPON2, SPRED1, SPTB, SPTBN1, SPTLC3, SRFBP1, SRGAP1, SRM,
SRPK1, SRRM3, SRSF11, SRSF4, SRSF7, SSBP3, SSBP4, SSC5D, SSX2IP, ST3GAL2, ST6GALNAC5, ST8SIA1, ST8SIA3, STAC, STAMBPL1, STARD13, STARD3, STEAP2, STIM2, STMN2, STMN3, STOX2, STRBP, STRIP2, STRN,
STUM, STX6, STXBP5, STXBP5L, STXBP6, STYK1, SUB1, SUCO, SUGCT, SUGP2, SUMF1, SUN1, SURF4, SUSD1, SUSD4, SV2B, SV2C, SYBU, SYNDIG1, SYNDIG1L, SYNE1, SYNGAP1, SYNPO, SYNPO2, SYT12,
SYT2, SYT5, SYT7, TAC1, TACR1, TAF1, TAF11, TAF1D, TAF1L, TAF4B, TANC1, TANC2, TANGO6, TANK, TARBP1, TASP1, TAX1BP1, TBC1D14, TBC1D19, TBC1D30, TBC1D31, TBC1D32, TBC1D5, TCAF1, TCAIM,
TCERG1, TCTN1, TDRD3, TDRD5, TDRP, TECTA, TEFM, TENM1, TENM2, TENM4, TENT2, TESC, TEX10, TEX26, TEX9, TFCP2, TGFA, THADA, THOC1, THY1, TIAM1, TIAM2, TJP1, TLE4, TLL1,
TLN2, TMC2, TMCC1, TMEFF2, TMEM116, TMEM120B, TMEM131, TMEM131L, TMEM150C, TMEM161B, TMEM164, TMEM168, TMEM178A, TMEM178B, TMEM181, TMEM192, TMEM232, TMEM260, TMEM38A, TMEM44, TMEM45A, TMEM64, TMEM67, TMSB10, TMSB4X,
TMTC1, TNFSF13B, TNIK, TNKS2, TOGARAM1, TOM1L1, TOMM20, TOMM70, TOP1, TOR1AIP2, TOX, TPCN2, TPD52, TPR, TPT1, TPT1P8, TPTEP2-CSNK1E, TRAF3IP2, TRAK2, TRANK1, TRAPPC10, TRAPPC13, TRAPPC9, TRERF1, TRHDE,
TRIM52, TRIM66, TRIM9, TRIQK, TRMT1L, TRMT9B, TRPC7, TRPM2, TRPS1, TSEN2, TSGA10, TSHZ1, TSPAN3, TSPAN5, TSPEAR, TSPYL1, TSPYL6, TTC14, TTC17, TTC21A, TTC23L, TTC3, TTC5, TTC8, TTF1,
TTL, TTLL11, TTLL7, TTLL9, TTYH1, TUBB4A, TUBGCP3, TUBGCP4, TULP4, TUSC3, TUT7, TXNDC11, TXNL4A, TYRO3, TYW5, UBB, UBE2E2, UBE3A, UBE3D, UBL3, UBR5, UCHL1, UCHL5, UCK2, UGCG,
ULK1, ULK3, ULK4, UNC80, UPP2, UQCC1, UQCRC2, USH2A, USO1, USP12, USP2, USP25, USP4, UST, UTP23, UVSSA, VAT1L, VAV3, VCL, VDAC1, VGF, VIPR1, VPS13A, VPS35, VPS41,
VPS4B, VPS50, VRK1, VSTM2A, VSTM2B, VSTM2L, VTA1, VTI1A, VWA8, VWDE, WASF1, WASHC3, WBP1L, WBP2NL, WDHD1, WDPCP, WDR11, WDR12, WDR17, WDR26, WDR33, WDR35, WDR37, WDR7, WDR86,
WFDC1, WIPF3, WLS, WNK2, WNT10B, WNT5B, WSCD2, WWC1, XKR6, XPO5, XPR1, XRN1, XRRA1, XYLT1, YJEFN3, YLPM1, YPEL1, YTHDF3, YWHAB, YWHAZ, ZBBX, ZBED3, ZBTB1, ZBTB10, ZBTB11,
ZC3H12B, ZC3H12C, ZC3H13, ZC3H15, ZC3H6, ZC4H2, ZCCHC7, ZDBF2, ZDHHC15, ZDHHC17, ZDHHC2, ZFHX4, ZFPM2, ZFYVE28, ZHX3, ZMAT1, ZMYM2, ZMYND11, ZMYND8, ZNF106, ZNF148, ZNF236, ZNF251, ZNF318, ZNF365,
ZNF382, ZNF385B, ZNF407, ZNF420, ZNF462, ZNF518A, ZNF532, ZNF667, ZNF770, ZNF780A, ZNF780B, ZNF800, ZNF804A, ZNF804B, ZNF827, ZNF831, ZNRF1, ZNRF3, ZRANB2, ZRANB3, ZSCAN5A, ZSCAN5B, ZSCAN5C, ZSCAN5DP, ZSWIM6,
ZSWIM8

Study: PMID:32681824
